Gene set: CRCGN017_MCF10A.TP53.M_24H:D06
Species: Homo sapiens
Database: Harmonizome dataset Carcinogenome Chemical Perturbation Carcinogenicity Signatures
Description: s26948 1.11 um perturbation at 24 h in MCF10A.TP53.M (Carcinogenome)
Set type: small molecule perturbation
Association: gene-small molecule perturbation associations by differential expression of gene following small molecule perturbation
Measurement: gene expression by L1000 assay

Increased expression (5):
HBA1, AGR2, ABHD6, HBB, PDLIM1

Decreased expression (5):
BASP1, TARBP1, RNF167, PIK3C2B, SQSTM1
